# CPC014 HCC515 6H-BRD-K64857848-10.0

Organism: Homo sapiens
Source: Enrichr library LINCS L1000 Chem Pert
Set type: genes differentially expressed after treatment with a drug or compound
Resource: https://clue.io/

Up-regulated or higher (84):
- ADCYAP1 (adenylate cyclase activating polypeptide 1)
- ALG8 (ALG8 alpha-1,3-glucosyltransferase)
- ANKRD26 (ankyrin repeat domain 26)
- BAZ2A (bromodomain adjacent to zinc finger domain 2A)
- BCL7C (BAF chromatin remodeling complex subunit BCL7C)
- BIRC5 (baculoviral IAP repeat containing 5)
- C11orf71 (chromosome 11 open reading frame 71)
- C1orf116 (chromosome 1 open reading frame 116)
- C2orf68 (chromosome 2 open reading frame 68)
- C2orf72 (chromosome 2 open reading frame 72)
- C5 (complement C5)
- CALU (calumenin)
- CAPNS1 (calpain small subunit 1)
- CASP1 (caspase 1)
- CCND2 (cyclin D2)
- CCR1 (C-C motif chemokine receptor 1)
- CEP104 (centrosomal protein 104)
- CEP68 (centrosomal protein 68)
- CFH (complement factor H)
- CHRDL1 (chordin like 1)
- CLASP2 (cytoplasmic linker associated protein 2)
- CLCN4 (Cl-/H+ antiporter 4)
- CLCN7 (Cl-/H+ antiporter 7)
- CLU (clusterin)
- CPA2 (carboxypeptidase A2)
- CYP2A7 (cytochrome P450 family 2 subfamily A member 7)
- CYP2R1 (cytochrome P450 family 2 subfamily R member 1)
- DBR1 (debranching RNA lariats 1)
- DCAF11 (DDB1 and CUL4 associated factor 11)
- DGCR5 (DiGeorge syndrome critical region gene 5)
- DNTTIP2 (deoxynucleotidyltransferase terminal interacting protein 2)
- DYRK3 (dual specificity tyrosine phosphorylation regulated kinase 3)
- DYSF (dysferlin)
- EFR3B (EFR3 homolog B)
- EGFR (epidermal growth factor receptor)
- EIF4B (eukaryotic translation initiation factor 4B)
- ELF5 (E74 like ETS transcription factor 5)
- ELP4 (elongator acetyltransferase complex subunit 4)
- EML3 (EMAP like 3)
- ENSA (endosulfine alpha)
- FAH (fumarylacetoacetate hydrolase)
- FAM174C (family with sequence similarity 174 member C)
- FBXO24 (F-box protein 24)
- FRS2 (fibroblast growth factor receptor substrate 2)
- GCFC2 (GC-rich sequence DNA-binding factor 2)
- GNB5 (G protein subunit beta 5)
- GOLGA1 (golgin A1)
- GZMH (granzyme H)
- HFE (homeostatic iron regulator)
- HIGD1B (HIG1 hypoxia inducible domain family member 1B)
- HIGD2A (HIG1 hypoxia inducible domain family member 2A)
- HSPH1 (heat shock protein family H (Hsp110) member 1)
- HUS1 (HUS1 checkpoint clamp component)
- IGHM (immunoglobulin heavy constant mu)
- IKBKE (inhibitor of nuclear factor kappa B kinase subunit epsilon)
- INKA2 (inka box actin regulator 2)
- ISOC1 (isochorismatase domain containing 1)
- ITGB4 (integrin subunit beta 4)
- MARS1 (methionyl-tRNA synthetase 1)
- MELK (maternal embryonic leucine zipper kinase)
- MIA2 (MIA SH3 domain ER export factor 2)
- NCK2 (NCK adaptor protein 2)
- NOX4 (NADPH oxidase 4)
- NPHS1 (NPHS1 adhesion molecule, nephrin)
- NPHS2 (NPHS2 stomatin family member, podocin)
- NPM1 (nucleophosmin 1)
- NRXN2 (neurexin 2)
- ODR4 (odr-4 GPCR localization factor homolog)
- P4HA2 (prolyl 4-hydroxylase subunit alpha 2)
- PNP (purine nucleoside phosphorylase)
- PRCP (prolylcarboxypeptidase)
- PROM1 (prominin 1)
- PTGES (prostaglandin E synthase)
- RAD50 (RAD50 double strand break repair protein)
- RBFOX1 (RNA binding fox-1 homolog 1)
- SHTN1 (shootin 1)
- STX1A (syntaxin 1A)
- TAF1A (TATA-box binding protein associated factor, RNA polymerase I subunit A)
- TLCD3A (TLC domain containing 3A)
- ZNF821 (zinc finger protein 821)
- ZNF83 (zinc finger protein 83)
- ZNF862 (zinc finger protein 862)
- ZNF91 (zinc finger protein 91)
- ZWILCH (zwilch kinetochore protein)

Down-regulated or lower (72):
ADM, AGK, AK2, AKR1C1, ALPK3, ALX3, AMACR, APBB2, APOBEC3G, AQP1, ARHGAP33, ARHGEF17, ASMT, B3GALT1, BAHCC1, BNC2, BRF2, CACNA1I, CASP3, CD44, CDK10, CELF2, CHIC2, CLDN7, CLN5,
CMKLR1, CRY2, CTDP1, DCAF6, DNAH9, DPP6, DSP, ELK4, EMC7, EPHA3, FAM149B1, GATA3, GNL3L, HLA-DRA, HNRNPH2, KAT8, KDELR2, KXD1, LHX2, LPGAT1, MISP, NALF2, NPEPL1, NPRL3, PCM1,
PDE4DIP, PHKB, PKLR, PLXNA1, RFPL2, RPL18, RPL31, SATB1, SH3BP5, SIKE1, SLC27A3, SLC29A1, SMNDC1, SOX11, SPINK2, SSTR3, STK25, SYNE2, TRAPPC6A, TSPAN3, USP14, ZNF148
